Gene set: PDK1 knockdown 96h MCF7
Species: Homo sapiens
Database: Enrichr library L1000 Kinase and GPCR Perturbations
Set type: genes differentially expressed after knockdown, knockout, mutation or overexpression of the named gene
Resource: https://clue.io/

Up-regulated or higher (300):
ABHD18, ACKR5, ADAM15, ADAM5, ADAM7, ADGRG1, ADH7, AKIRIN1, AKT2, ALDOC, ANKRD26, AP1B1, ARHGEF1, ARHGEF15, ARPIN, ATP6V0A2, ATP9B, ATXN3, ATXN8OS, AVPR2, B3GALT5, BCL2L13, BOK, BTF3, C14orf93,
C19orf73, CACNA2D1, CADM1, CARMIL1, CBLIF, CBX8, CCKAR, CCNA1, CCR3, CDH8, CDK8, CDKL2, CDKL5, CDON, CEP162, CFAP74, CHAT, CHKB, CHRM4, CHRNA10, CHRNG, CHST5, CNR1, CNTN5, COA1,
COLQ, CRHR1, CRHR2, CRYBA1, CSF2RA, CTNS, CUL9, CYSLTR1, DBT, DCC, DDIT4, DDN, DENND6B, DIAPH2, DISC1, DNALI1, DNASE1L3, DPYSL4, DRC3, DRD2, DRD5, DTX3, E2F2, EDA, EEF1B2,
EIF3M, EMX1, ERN2, FAAP100, FAM153A, FBXW11, FGD2, FGF23, FHIT, FLRT1, FLVCR2, FOXB1, G6PC2, GABRR2, GAL3ST4, GCK, GGTLC2, GHRHR, GLP1R, GLRA3, GMEB2, GML, GNRH1, GPATCH8, GPER1,
GPR162, GPR17, GPR183, GPR52, GREB1L, GRIK4, GRIN2A, GRM2, GTPBP2, GUCA1A, GUCY2D, H2BC12, HAB1, HCG4B, HECW1, HK3, HOXA2, HPS5, HRH3, HRH4, HTR1A, IDH2, IFNA14, IFNA7, IGF1R,
IL22, INE1, INHBC, INPP5K, INTS3, IRF2BP1, KCNA4, KCNJ2, KIF25, KRT38, KRTAP1-3, KRTAP5-8, LAP3, LIPA, LIPE, LOC100131298, LOC100505870, LOC257152, LOC441601, LOC729164, LRIT1, LUC7L, MAML1, MAP3K9, MAPK4,
MAU2, MCAT, MED14, MLLT10, MOS, MTM1, MYH14, MYH7, MYO3A, NAA10, NAA35, NCOR1, NCOR2, NDUFAB1, NEBL, NECAB2, NFIL3, NMBR, NPFFR1, NPM1, NR2F1, ODR4, OR2F2, OVOL2, P2RX2,
PAFAH2, PAPPA2, PCDHA9, PDGFRA, PFKFB4, PGP, PGS1, PHF3, PLAAT2, PLCXD1, PLIN1, PODNL1, POLG, POTEKP, PPA1, PPM1E, PPP1R37, PPP1R3A, PPP5C, PRDM14, PRDM8, PRKCG, PRO2012, PRR34, PSMB2,
PTGER1, PURA, QKI, QPCTL, RAB11FIP3, RAN, RARS2, RASAL2, RAX, RBP4, RESF1, RGS17, RHOT2, RIOK3, ROBO4, RPL27, RPL7, RPL7A, RPS2P45, RREB1, RUNX1, RUNX2, SATB1, SBF1, SCAI,
SCN8A, SCO2, SCTR, SDK2, SEMA7A, SERBP1, SERPINB2, SETDB1, SEZ6L, SHANK2, SIGLEC7, SIRT7, SLC1A6, SLC1A7, SLC22A13, SLC26A10P, SLC27A3, SLC50A1, SLC6A7, SMPD2, SP4, SPOCK2, SPP1, SPTBN5, SRSF8,
ST8SIA2, SUGP1, SYCE1L, SYNGR4, SYP, SYT12, TAF1D, TAS2R14, TAS2R3, TCF20, TET3, THRB, TIMM50, TLL1, TLR1, TMEM132A, TNFRSF11A, TNK2, TOX4, TPT1P8, TRD, TREML2, TRIM3, TRPV6, TTC22,
TUB, UTY, VAV3, VPS53, WDR62, WNT2B, WNT6, WWP1, WWP2, XBP1, XRCC6, XYLB, YME1L1, YWHAH-AS1, ZFP36, ZFP69B, ZMYM6, ZNF224, ZNF277, ZNF41, ZNF507, ZNF571, ZNF589, ZNF710, ZZEF1

Down-regulated or lower (300):
TRIAP1, C5, DPH2, CPLX2, WAPL, COG4, TMEM183A, ABHD6, PEX12, DRP2, GPR50, TPR, DNTTIP2, NPAS3, LOC100287590, MTERF3, TCEA2, PXN, GRIA3, RRP1B, TIMCC, KHDC1L, MFAP3, CCT2, PPP2CB,
HNRNPDL, EEF1G, CFP, SMPDL3B, CACNG5, ILK, COMMD9, MATN3, PFKFB2, BATF3, S100A13, PRUNE1, ADAM3A, ADRB1, PNMA3, LRRC8E, LRRC75B, LBR, CADM4, RPS10, WDR83OS, BIN3, PPP4R3B, CLIP2, TTTY15,
SPINT2, STK25, LMTK1, PSMD2, PURG, H4C13, CENPA, EFNA2, CYLC1, TENM4, SPACA1, ADCK2, ANP32E, KLHL21, H2AX, RPIA, MCM3AP, SLC5A5, USP4, FBXL15, SMIM8, PLA2G3, BCO1, C16orf95, ZSCAN5A,
RTF1, RNF8, AUNIP, USP6NL, SCN5A, NDUFAF5, IRF9, PSME1, TICAM1, ITGB5, IVD, AKAP4, CCDC106, RNF2, DHRS7, HMG20B, GNPTAB, DNAJC16, CYP4F8, MON2, CDC73, LGALS8, CYP3A43, BFSP2, NUP54,
MAG, ATG13, SLC35F6, CENPO, DENND4A, DNAJC17, BCL7B, SAC3D1, ZNF142, HDGFL3, ASGR1, CLSTN1, KRT35, DNM1, PTTG3P, EMC8, IPO9, RNF121, PRR7, NDC80, SGCG, PIGC, CEP250, NDUFA9, SOX1,
TAS2R7, C2CD5, TMEM50A, NKRF, DCAF15, SNX29P2, DGKE, EIF5A, NPDC1, CYP4F2, PTPN6, APPBP2, SFMBT1, AP1G1, MAGEL2, CHD1, TRAK2, MTA2, TBR1, PARL, TRIP12, PAX7, NIN, TWF2, PROX1,
DUSP3, NF1, TK1, CLIC4, ZFP30, NUDT1, SLC35F2, VPS35L, SLC9D1, THEM6, LMNB2, CBX5, OPTN, PIN1P1, PPIG, SIPA1, ZMYM2, ABCC1, FOSL1, TYMS, STAG2, TGFB1I1, ATF2, ERAP1, NNT,
SEMA5A, ZNF250, SPG21, BBS10, ZNF197, CFAP68, BLTP2, ADORA1, KIR3DL3, RPL32, LRRC40, RAD51D, TTC12, GET1, GPX2, SORBS3, NAA80, TFAM, ZNF205-AS1, TTC33, CATR1, PEX3, KDELR2, CYP2U1, HADHA,
VHL, PIN1, CDC25C, UBE2D1, PPIP5K1, PWP1, EXOC6B, FRAT1, CCDC70, SLC35A3, ECD, RPS3, TSLIG3A, TIGD6, PSMC1, AGK, ABLIM1, RFXANK, NBR1, RBKS, ZPR1P1, CRYGB, TRIP4, CCHCR1, MAP4K5,
UNG, POLD1, TMPO, OGDHL, KIR2DS2, UBTF, EBNA1BP2, PSMD11, WNT16, RAD51, MPL, C17orf75, METTL9, COL18A1, BICRA, ZSWIM1, CD300C, MADCAM1, AARSD1, DELEC1, GIT2, NUP85, FHIP2B, DSCC1, NRG1,
ONECUT2, CEBPE, ITSN2, CLPB, DICER1, RNPS1, MED16, ARFGAP1, KLHL29, DFFB, TACC1, APBA3, RPS27, HOMER2, NASP, GLRA1, NXF1, RPS15A, ARID4B, KCNH2, IFT22, VCX2, ZNF629, WNT8B, CTNNAL1,
TMEM8B, VPS45, ZNF813, ADAP1, PMS2P3, RCE1, KPNA4, VASH2, ZNF586, UBE2A, SYNE2, CDC23, CNTNAP1, FBXL5, FBXO22, ABCD2, GPN3, NPAT, PAN2, TP53BP1, SEPTIN8, SLC61A1, PIWIL1, TASOR, CLASP2
